Organism: Homo sapiens
Source: Harmonizome dataset GEO Signatures of Differentially Expressed Genes for Small Molecules
Set type: small molecule perturbation
Association: gene-small molecule associations by differential expression of gene following small molecule perturbation
Measurement: gene expression by microarray

Increased expression (2162):
LINC02381, DECR2, EMILIN1, MRPL33, CDK1, ANXA2, ARPC5L, MRPL51, EIF1B, NDST2, MED8, MAP3K8, NFYC, TSLIG3A, DHX15, GOT1, DPP3, NELFE, GTF3A, MTR, MRPS14, GLI3, FSTL1, WASHC5, LYPLAL1,
CLIC1, CCNDBP1, MRPL9, NDUFB11, DUSP23, LGALS3, MYLIP, EIF4E, MID2, ADM, DR1, GSTK1, MZT1, EMP3, C1QTNF3, CARNMT1, FASN, DAP, ARF3, CIT, ATOX1, LGALS8, C1orf198, HACL1, ING3,
FABP5, NDUFAF8, NAGLU, CDKN2B, FZD2, IMMT, LINC00623, ABHD14A, MAPRE1, MRPS10, H2BC12, GLA, ACSL4, ARL3, CDYL, ATE1, B3GALT2, LOC100049716, G3BP1, MAP3K5, LAPTM4A, CRTAP, CDC45, DCTN3, GTPBP8,
BLVRA, C3orf38, DNAJC1, MAPKAP1, HUWE1, EIF4A3, GPD2, FBF1, ARHGEF18, C12orf57, IFI27L1, BLZF1, COX5B, ALG8, CAPZA1, CPED1, LAMTOR1, BRMS1L, EWSR1, EMG1, HYCC1, AKR1C3, NDUFAF1, NOP58, AP1M1,
CCDC59, FAM76A, CHAC1, HIRIP3, ICAM1, AP5M1, COA7, IQGAP1, ATP5ME, NSUN2, NANP, COL16A1, APOBEC3F, ACTB, CNP, CHCHD1, GBP2, HNRNPR, CCDC25, CRYZ, AURKA, IFIT3, CALM2, NPC2, HOXB6,
DAD1, CDCA2, ATP5F1C, DHFR, ACO1, SELENOH, INTS7, VCF2, GRIA3, IFT57, HADHA, MAZ, CD276, CUTA, GTF2E1, FANCD2, CDC6, GRPEL2, NFIX, BMAL1, MOXD1, HCFC2, CDC23, MED17, METTL17,
HNRNPD, ARHGDIB, COX14, CKS1B, MT1M, ELF1, GTPBP4, NRN1, NEU1, CIBAR1, CXXC1, GLYR1, NR2C1, CWC15, APMAP, NDUFB10, BHLHE40, FXN, RFLNB, CHMP3, DHX33, ERLIN1, FTSJ1, DENR, HSPA13,
DIMT1, MYCBP, METTL21A, CEP192, CARMIL1, MID1IP1, ATP6V1C1, CNOT2, EPRS1, IRF2BP2, ITGB1, MRPL16, EIF4A1, REX1BD, DSEL, LEPROT, MRPL3, CHST15, JADE2, NDUFAF6, AGK, ENY2, CCDC50, LIPA, NDC1,
MLH1, GPAA1, DCPS, BMPER, ATP5MG, ARL2BP, MPST, NDE1, METTL14, CNPY2, ILF3, CPNE1, MAD2L1BP, DDOST, LAMA4, DERL2, MAP4K5, ANK2, CSNK1G2, MNS1, GPR78, HRH1, INTS8, RIOX2, ALKBH3,
ACTL6A, COQ3, COPE, ABHD17C, KDELR3, FKBP7, CEBPG, CRELD2, LAPTM4B, MRPS23, BCCIP, BDH2, FH, ANAPC11, UTP25, C1QBP, NNMT, ATAD2, FOXN2, CENPO, ATP5F1B, CYP51A1, NEAT1, MED11, FHOD3,
IPO8, BABAM1, IMPACT, ISG15, MRPL34, NFKBIZ, FIP1L1, NIPSNAP3A, APOL3, CLTC, NEIL3, LBR, KIF15, GSTO1, AARS1, FIBP, CMC2, ERP44, BEX4, NIN, FGFR1, COLEC12, CTSL, CCT8, DTL,
LEPROTL1, MBOAT1, GINS3, GINS1, DUS1L, CENPS, MRPL52, CDC7, DPP4, ARRDC4, FOCAD, EIF3K, HS3ST3A1, GMDS, ACER3, CDK6, DOCK10, CNIH4, CKLF, MASP1, MED21, KIF20B, AKR1C2, AXIN2, CRNDE,
NOTCH2NLA, LARP1, ADPRH, LYSMD2, AIDA, DLST, LINC00674, CAPZA2, IER5, WASHC2A, KCNE4, GTSE1, MITD1, CSNK1D, ANXA11, EXOC5, CENPB, NDUFA1, BIRC5, MYO1D, GRIK5, ATL3, COMMD5, ANXA4, CCZ1B,
HINT2, DBNL, INF2, FKBP14, BACC1, ELOVL5, LTV1, IFNGR2, NDUFB3, HNRNPH2, GDI2, EXOSC9, AP5S1, MDK, DDX39B, MFAP4, COL1A1, DCLRE1B, HSD3B7, ABCA5, MCRS1, IGFBP7, FITM2, CAAP1, CH25H,
CSTF3, GOLPH3, BZW1, MCM7, KATNIP, HLA-B, ARHGAP1, C9orf40, EAPP, MTCH2, EGLN2, DNMT3A, CCDC186, C11orf68, MSMO1, ATP6V1G1, MBD1, C1orf21, MRPL53, CD248, ERLEC1, NANS, HMGN4, DTX3, EEIG2,
DSCC1, C1R, CYC1, EEIG1, MFSD11, LIN9, ERMAP, FANCL, C12orf75, CCT3, AGPS, CARD6, MAFG, METTL2A, CDKN2A, BCL3, CASP7, KLHL7, CLSPN, LARS2, COPZ1, MRPS9, PCLAF, CDK11A, HNRNPA3,
ASXL2, NME1-NME2, CLDN12, ARL1, NNT, AMD1, DCTPP1, MYL6, FDFT1, CISD1, CD164, MTRR, HAPLN1, KLF9, HSD17B12, NAA38, LOC148413, IL6ST, METTL8, COMMD10, CRLS1, HTRA2, CHST14, MAP3K7CL, C1GALT1,
APH1B, KIAA1217, DCTD, CNRIP1, GNS, SACK1D, GUSB, GLMN, DIDO1, MAP2K6, HIGD1A, DTYMK, NFKBIA, EYA3, FNTB, CDC26, CHCHD2, GPR68, CDON, BICC1, LYPLA1, HAUS1, CHCHD3, INHBC, CSGALNACT1,
ANXA2P2, CREB3L1, DAZAP2, GALNT6, GALNT5, CENPL, KHNYN, CDC20, FJX1, MARVELD1, KIFC1, KIF2C, METRNL, ELP2, HNRNPA1P10, NGF, GALNT1, NDUFV1, DDX46, ATP10A, NAPRT, ARMC9, ITPR3, MCMBP, MPDU1,
MAK16, CHMP2B, IL32, CASK, MEG3, NOMO3, EDC4, EID2, MGMT, CDADC1, HNRNPA1P33, NAT1, COG8, LYRM2, NDC80, ARHGAP21, CCDC80, FIS1, MAD2L2, CBX3, GPHRA, CKS2, MVP, ANKRD49, DAP3,
CCDC91, CCT2, ATF7, KHDRBS3, IGSF10, KIT, FUS, DPYD, CKAP2, GLT8D2, ASPM, DLGAP1-AS1, MCM2, EFTUD2, EIF3J, KAT2B, HSPE1, CCDC97, DPH3, KIF18A, ITPA, KPNA3, COPS3, ACADM, EXT2,
FKBP1A, AKR7A2, ARF1, BCAP29, DNM2, MTHFD2, KCTD7, IRF2BPL, DNAJC24, BANP, AHNAK2, MTFR1, LRRK1, CENPE, CTSK, CCDC167, G2E3, MRPL47, FARSB, ADAMTS2, GGACT, CDKN2C, LPAR6, SLC61A1, GPX7,
AURKAIP1, NFU1, ALG14, CDK4, EBF3, COMMD9, CLDN11, BTN3A2, BBS4, EBP, MRPS21, INO80C, HMGCS1, HCCS, MAGED2, DAB2, CDIPT, MAP2K7, GMNN, EIF2B3, ACTBP9, GAB1, HMMR, E2F3, EI24,
MTX1, AGPAT3, EHBP1, LRPPRC, CANT1, SVBP, MRPS18C, JOSD1, NEK3, GPR180, DCXR, NDUFS3, IL10RB, MT1HL1, MRPL22, IDH3A, CTCFL, BLOC1S1, AARSD1, GGH, STMP1, ALG3, ANXA5, LANCL2, ATP11B,
DPM1, LCMT2, BAZ2B, DPT, CWC22, NIPA2, HUS1, DCN, NELFCD, C2orf69, ARPC2, HSPA4, ABRACL, CCT6A, AKR1A1, IK, CTSB, LRIG3, EMC4, ATP6V1A, MED7, ETV1, WASHC4, APP, ASH2L,
CCBE1, CLCN6, DENND6A, MAN1A1, ELMOD2, LHFPL2, CCNE2, EXOSC10, CDCA4, ARMCX6, MRPS24, CASP2, ARHGEF3, HSBP1, MRPL42, GUCD1, DDIAS, CAND1, IFI6, CRIP1, QNG1, ABCA6, LAMTOR3, DPM2, COMMD8,
BCS1L, CENPI, HJURP, NRAS, EOLA2, FBXO38, MTMR1, MAGI2, KCTD12, COL5A2, JMJD8, CRABP2, MICA, INPP1, MAGOH, NOP2, ARHGAP28, INHBA, FANCG, DNAJC10, MT-ND2, COX5A, B4GALT1, GSS, NEK9,
MIS18BP1, GEN1, NDUFB4, MED28, DDX3X, NDUFB7, KMT2B, ACTG1, CKAP5, HPS1, ALDH3B1, ATG3, IFIT1, GCSHP5, RTRAF, PEX39, KCNJ2, NDUFC2, HEXB, CNDP2, LMAN1, APBA3, CTBP1, DLD, KLC1,
HNRNPC, GINS2, CROCCP2, GLRX, GREM1, IL15RA, DMAC2, H3P6, CCNA2, NAPG, HECTD3, HENMT1, H2AJ, ATP5MF, CSE1L, CHAMP1, HIBCH, ECT2, CDK10, FKBP10, CTSLP8, AMMECR1, BRAT1, ELP4, ANPEP,
CARD8-AS1, NT5DC1, MKKS, H1-10, BLTP2, MAST2, BEX3, MRPL27, ACAT1, ITGA6, GOLM2, FKBP1B, COX16, H1-2, LARP6, FAF1, HEATR3, DPM3, IDI1, HLTF, FIBIN, CNPY4, GNAS, DONSON, APEH,
GMPPB, DHX9, KNL1, LYPLA2, TLCD3A, C1orf53, NAT10, CDC42, FIG4, COL1A2, EIF4A2, COX6B1, MYH10, EIF2S1, MCM6, GFM1, NDUFA3, MAGEH1, HMGB3, HNRNPH3, DLAT, CPNE2, KLF2, DDX19A, FARS2,
DIAPH3, DEPTOR, ANAPC13, DTNBP1, GNG11, AIP, CLN3, SHLD2, CMTM3, LAMP1, BASP1, CYSTM1, HERPUD2, EPS8, GUSBP11, CMTM6, COL6A1, NDUFA9, MMP1, FLCN, GNA13, EIF1AY, C19orf53, F3, LONRF1,
CENPU, ATXN7L3, CD63, MGST1, GEMIN6, EIF2B2, HABP4, NLGN1, MYO6, MRPL30, HSPB2, MESD, IDH3G, FBL, BBS9, COL11A1, LAMTOR2, MUC1, EIF2B1, C1orf216, NBN, ESPL1, IRF9, INPP4B, POGLUT2,
CCNL1, ITGA4, KPNA2, C1RL, DMD, CAP2, MT-CO3, FNDC1, RUBCN, ACTR8, BORCS8, LSM3, HNRNPUL2, IFT80, CIAPIN1, IFRD2, C1GALT1C1, CREBZF, MCM3, CMTR1, NDUFAF3, NBPF11, ACACA, DNM1L, ATP5PD,
ITGAV, HAT1, ABCC4, CC2D2A, NMI, ACO2, GATC, LZTR1, JAZF1, HAS2, LOC100507165, ADNP, CENPM, MRPL14, GNPTG, COA4, MRPS18B, ACVRL1, CCNB1, DHRS1, FGD6, ARMCX1, GPATCH4, INSIG1, COL8A2,
CDC27, CSF1, AACS, ACOT13, COA3, MICALL1, CDC25C, COL3A1, EMP1, NCKAP1, HSD17B14, HYCC2, MTMR2, CDC42SE1, GOLT1B, IL6, ARHGEF1, HMGB3P1, GLB1, GMFB, CCN2, INMT, FGF5, HEATR1, AMPH,
KNTC1, ALDH7A1, ENPP2, ESD, IFT122, KLF13, APOL6, HGSNAT, CDV3, GSTP1, CENPW, HYLS1, MCUB, C6orf120, CDKN1B, CARS1, GSN, MDFIC, COL12A1, MICU2, EOLA1, ELOVL4, ARL2, MATR3, GAS1,
CD47, LDLR, EIF5B, LRRFIP1, CCT5, IPO9, CDK5RAP3, FRMD6, CD81, HSPB3, GBP1, NDUFB6, BCLAF1, ACAD11, JMJD1C, LOC100131262, ERI2, SLC71A2, POLR1G, KLF5, FMNL2, FASTKD2, C19orf12, CGGBP1, MRPL38,
KLHL9, DYRK4, BPTF, FSAF1, APOO, MCTS1, GNAI3, ADCY7, CYREN, MFAP5, GET3, LRR1, ACAD9, EPC2, COL14A1, HIF1A, CDK2, ANAPC5, CHSY1, DDX20, MIS12, NBPF10, LAMP2, NCAPD3, ISY1,
FAM20C, LRRC59, KCTD3, BUB1, IRAK1, MED13L, CYRIB, NOL7, SIRAL1, CLTB, NR3C1, COPZ2, APOLD1, BST1, MTHFD1, GNB2, B9D1, AKR1C1, MYOF, BBS10, CDC5L, MND1, ITCH, ATP5PF, ABRAXAS1,
NCAPH2, CHST2, ARFRP1, MX1, CNPY3, MRPS11, FNDC3A, NDUFB9, EGFR, LRBA, KAT5, CBX5, HMGCR, NPEPL1, FAM156B, FAR1, ENPP1, NHP2, ANXA1, PRMT2IP, BRI3, NIPAL2, FKBP5, EPHB3, LOC728026,
EP300, HMGN2, DEPDC1, LARS1, C1QTNF6, MXD3, ARL8B, MOCOS, AP2B1, COLGALT1, HNRNPK, FKBP15, TENT5A, CNKSR3, CS, MT-CO2, MYL12B, MYD88, ALAD, CBL, GPX1, DDX60, HAUS3, KGD4, EXOC1,
BUB1B, FASTKD1, LYPLA2P1, HELLS, FKBP9, EVA1A, EEF2K, KLHL28, ALDH6A1, GJB3, COL7A1, DUSP11, KIF11, JPT1, COX11, NDFIP1, ACVR1B, MRPS16, CABLES1, MCEE, CELF2, HFE, MACF1, MFHAS1, DNAJC15,
CNBP, NGLY1, CSTB, DBF4, FMOD, E2F8, FBXO34, MT1G, GART, GBP3, ARPP19, IKBIP, GNPAT, JCAD, LSS, HSD17B10, ACTR1A, ADGRE5, CORO1B, ACSL1, FADS2, MTHFS, LRRN4CL, IFIT2, JPT2,
IL11RA, HAUS4, CIB1, DNAJC9, CYBC1, LRRC32, ANKRD9, MYBL2, C17orf58, FUNDC2, ATPSCKMT, CAPNS1, LACTB2, HSPBAP1, MOV10, AUH, MED14, ARHGAP19, EXOSC7, FN1, CCDC34, CTSO, RTL8C, MBD4, GLRX5,
NHSL1, HP1BP3, NRM, FANCI, KITLG, FAHD2A, FUNDC1, C5orf34, MAGED1, MRPS15, LSM2, EIF1AX, CMAHP, HSP90B1, GTF3C5, ANAPC10, HSP90AA1, CACYBP, CEBPZ, ME3, IFT25, DMAC2L, GXYLT2, B3GNT9, LMNB1,
MRTO4, ECI2, HNMT, CSTF2, IQCJ-SCHIP1, DCAF6, CMC1, C15orf61, CCNB2, ABCE1, TMT1A, ADAMTSL1, NBPF3, ASCC1, MRPL13, ERG28, KNSTRN, CDT1, DSE, LSM1, GPAT4, ASAP1, NIF3L1, NMRAL1, KIF18B,
MGME1, CUEDC2, NDUFB2, MRPL57, EPG5, BACE2, FKBP3, ABHD3, BORCS7, NLRX1, CD58, BTG3, HNRNPUL1, DAAM2, COPS6, ARL4C, GMPPA, FKBP11, MCCC1, ARPC5, ARFIP1, MBNL1, MMP19, MTDH, IDH1,
NEK6, HAPSTR1, EDEM3, LTBP1, ABHD4, DAZAP1, FLOT1, ADGRA2, ANXA2P1, LSM10, GSTM4, KLHL20, CCDC12, ARV1, CTDSP2, ANXA6, HMBS, CCAR1, HOMER3, COL6A2, BBIP1, BLCAP, CASC3, CENPK, EML4,
GALNT2, CHCHD7, NDUFAF2, CDCA8, DRAM1, GSTM5, METAP2, ANAPC15, COASY, MTMR9LP, BTN3A1, MPHOSPH9, ALG13, NOL12, RUMY1, FBXL5, MXRA5, CD44, H4C3, ANKHD1-EIF4EBP3, NDUFAB1, KXD1, NMT1, GJC1, NAB1,
COPS7A, NSMCE4A, COX7C, FBXO10, ANGPTL1, ADO, DKK2, APH1A, DOK1, ATP5PB, ATF4, CYB5R3, GDE1, COX7B, ALKBH7, CRYBG1, ENDOG, ASF1A, LRRC40, ITGB1BP1, NME1, ATP5PO, EXOSC8, ACVR2A, ADAMTS6,
COMMD2, ATP1B3, CTCF, NIT1, KLHL22, ARHGAP18, ATP1A1, COA6, NPIPA1, GLMP, NDFIP2, DIO2, CNTN3, KIF23, GM2A, DNAJC19, KLF10, CPSF3, MRPL18, CZIB, DDX39A, ARL6IP1, ATG5, ASF1B, ARL6IP6,
FADS1, LGALS1, MYDGF, DNAJC13, EEF1E1, CTNS, BZW2, HSD17B4, MMUT, NAPA, LMF2, LYSMD3, COG6, FAS, MTLN, EIF3A, MIR21, GLIS2, AURKB, NOL6, FAIM, FIGNL1, CLPP, GPHRB, NECAP2,
IL4R, FBXO22, ARSB, CENPF, ARHGEF10, GPN1, MRPL50, ILK, AGL, CBX1, MUM1, ARHGEF40, AGPAT5, LDHB, NDUFA12, CALM1, CHAF1B, ETV3, BCL2L12, VPS50, CDH11, LSM5, ZNG1F, C4orf46, BABAM2,
EXOSC1, HOXC4, NDUFA11, CNPPD1, MRPL55, ACAT2, ANTKMT, AP4B1, DCPH1, COPB2, CASP3, ATP6V1D, DIAPH2, ARNT2, MVB12A, DERA, DDX21, IFI16, ADD3, KCTD20, MRPS27, ADI1, ARMC1, LAMB1, IGF2BP3,
LRRC14, H2AZ2, EMILIN2, FBXO8, BCAS2, CAPRIN1, BOLA2B, IKZF4, CDKN2AIP, BTBD6, GJA1, TMEM267, METTL23, KDSR, LIN52, ATP5F1E, ANLN, FOLR1, DYNC1LI1, LRFN4, CISH, MRFAP1, CAV2, GTF2H2C_2, NDUFA2,
METTL3, EMP2, ECE2, HIRA, NID2, BNIP1, KIAA1143, NOP10, HYPK, NCAPH, GEM, GPS2, NGRN, EED, IMP4, PRORP, BLOC1S2, KARS1, DLGAP5, NEDD1, MAP3K4, NOL8, LRP11, AXL, BET1,
GON7, MAP4K4, NOLC1, DHRS12, CDK2AP1, NEURL1B, NSMAF, ERH, BCKDHB, COA5, GLT8D1, NME7, MTG1, ADAMTS12, ERI1, GNB4, KLHDC8B, CENPN, MCM8, MACROH2A1, ECHDC1, APOL2, HADH, FRMD4A, MRPL11,
BRD8, MAIP1, ERI3, NAV2, GRB10, BANF1, C1QTNF5, CHKB, HGH1, EIF5A, GOLGA4, MICOS13, HPRT1, DKC1, FAM3C, NOP56, CAND2, NDUFS1, GRAMD2B, NAGK, DGLUCY, LRIG1, COL5A1, CETN2, CENPH,
ATP2A2, CTH, DOCK11, MYBL1, KCTD9, CHAC2, ARF6, CETN3, ALG5, KLHDC3, ACTR3, ARCN1, INPP5F, CHCHD10, LOX, MARS1, KPNA1, CD59, DNTTIP2, SMIM29, MARCHF2, FBXO4, GPN3, ANAPC1, GALK2,
MT1X, KIF20A, MYO10, METTL4, ECHS1, ANKRD10, NARS1, RIGI, MOCS2, FERRY3, ELOVL6, BTD, KIF14, GYG1, MIPEP, ECD, ACKR4, CPAP, NAGA, MRPL41, LY6E, AGA, MOB1A, MR1, ZBED11,
B4GALT5, CLPTM1L, GUCY1B1, LRRFIP2, ME2, FAM219B, DUT, HPS3, MGARP, SYNE3, DEPDC1B, DNMT1, ACP2, GLUL, NDST1, PIMREG, ADAMTS13, DEPDC7, MRPL37, INTS9, KIF13A, CDCA3, MASTL, MRPL15, ARHGAP22,
H2AX, CEMIP, EPSTI1, NOL11, ARMCX3, FAM241A, ETS1, MBP, MED16, CMTR2, FDPS, NREP, GADD45A, CALR, KHDRBS1, CLEC11A, ISOC1, MRPL23, HMGN1, IKBKB, LOC150776, CDC25B, CKAP2L, IFI35, IQGAP3,
NMRK1, CFL1, NARS2, EZH2, C1orf122, BCL2L1, DCK, GSTT1, AGAP2-AS1, CFL2, MT-ATP6, MKX, MAGEF1, MAGOHB, ARL6IP5, MAPK1, CYCS, ADAM33, ARF4, CUL7, CENPA, HMGB1, KREMEN1, EPB41L2, DDX5,
CFLAR, CIAO2A, FBLN5, BDP1, GAS2L3, MLX, KLF6, PRXL2C, ACAA1, CDC14B, ATP5MC1, CYBA, NHLRC3, MRPL43, MTMR10, ACSL3, COXFA4, DBF4B, ANP32E, EXTL2, ANAPC7, GEMIN2, HNRNPL, MARCHF7, IMPA1,
ATIC, COPS4, CBR3, H3-3B, NCEH1, APEX1, LMNA, FUCA2, MAD2L1, DHX29, NEDD9, LAMA2, FAM111A, IMMP1L, ANAPC4, FUT4, IER3, DBI, MAPKBP1, CCNF, CLCN7, NAAA, TSLIG3B, CLEC2B, MAP3K13,
MIR214, KCNK2, CCP110, LOC100129034, EHD4, LOC654342, GAL3ST4, ADH5, MT2A, COX6A1, GLRB, ELAC2, LSM4, CLIC4, E2F7, HMGA2, LOC399491, JUN, MDH2, ELP6, GASK1B, MRPL17, COG5, NDUFB1, FLII,
CERCAM, TIMCC, GTPBP6, GRHPR, ARGLU1, CD99, GBA1LP, EMC8, HMGB2, ADK, HNRNPA1, MIER1, MECR, CAPG, BAZ1A, ASAH1, FGF7P3, MAPK1IP1L, CD9, MTO1, EID1, FMC1, VPS35L, CRLF3, CHID1,
CEP15, ISOC2, LRRC15, ASAP2, CCL2, IFFO1, ANKMY2, COPS5, DZIP3, NOC3L, ATR, CHSY3, DDAH2, ITGB1BP2, IFIT5, NEDD8, MCAM, MAPRE2, H2AZ1, FAM120A, NIFK, CHPF, NCAPG, ACYP1, EZR,
GTF3C1, BOD1, DPY30, MTERF3, MCUR1, MKI67, EIF4H, NEK2, HSPB6, CYB5B, JADE1, KRTCAP2, MAN1C1, ACTR1B, DPAGT1, CHTOP, KDELR2, MME, LSM6, ETS2, MICOS10, EVA1B, EID3, HNRNPAB, FRMD8,
NDUFB8, CDC42EP4, CDC16, GTF2IRD2, AIMP1, ABL2, NDNF, LPXN, DPYSL3, ATP6V1B2, C1orf54, CDK7, GTF2H5, CCM2, HMCN1, CEBPB, CYP20A1, ARPC3, GGCT, MTFR2, C14orf119, DCAF13, MANEA, FAP, MRPS34,
HLA-E, IDH3B, H2AC6, BUB3, DNAJC8, IFITM1, MGST2, LOC100506834, IER2, GSPT1, GNPDA1, EFHD2, COPS8, HIC1, CHD2, GLRX2, NFATC2IP, ASPH, CBR4, GTF2H2, C18orf54, METTL13, CD2BP2, DDX1, HMGN3,
MMAB, DEK, CXCL12, NFIB, COL6A3, ATF3, ITGB5, MGLL, HUNK, CDCA5, CPM, MTPAP, NACA, RTL8A, MTMR14, KATNBL1, DHX37, MACROD2, MARCKS, LOC728825, LSM7, NSF, NDUFS7, AP1B1, MAPK14,
CAD, HCFC1R1, FOXM1, MORC4, APPL2, CDCA7L, FEN1, ALDH9A1, NCAPG2, BECN1, MGAT2, COQ2, MMP14, NET1, CYB561D2, ARHGDIA, NRP1, HARS1, APOBEC3B, AEBP1, NMD3, MPV17, AK1, DHCR24, CHMP2A,
DOK5, HPF1, BHMT2, MRGPRF, GADD45B, GPBP1, BMP2K, ALYREF, BNC2, NDUFS8, ITGB3BP, CDH6, MRPL32, ELP5, CARM1, DNPH1, FOSL1, HNRNPM, DOLPP1, MVK, MELK, GPX8, CD109, NDUFS2, FN3KRP,
RIDA, AFF3, MAGI2-AS3, CEP43, CEP20, ATP5IF1, EIF4E2, KIF2A, FTO, MRPS31, MRPL45, MRPL20, NDUFS6, APBB2, NIP7, ERCC6L, FNIP1, FST, GNL3, BORA, FNIP2, ERCC1, ARID4B, IFI27L2, GTF3C6,
MT1H, BMAL2, MDH1, AHRR, LOXL1, DIAPH1, GPC4, LIG4, ANKH, HDGF, ELP1, KIAA0930, COMMD1, CALM3, H1-0, MIS18A, QTMAN, MXRA8, CCDC13, CYB561, BAG1, ARL4A, CSRP2, DHCR7, ATF1,
CHEK1, IFI30, ARHGAP29, MIR1244-2, ANKRD28, NASP, RACK1, ADAM9, ASB3, ADSS2, ERGIC2, CRY1, IRF7, FAAP100, EIF3M, MRPL35, C5orf15, ARPC1B, FBN2, ADAM12, FYN, MT1F, LIG1, SLC71A3P, EHD1,
BLMH, HMOX2, BTF3L4, CSTPP1, MPC1, MRPL48, CYB5A, ASXL1, MRPL24, C1S, AQP1, LMNB2, NDUFC1, MAT2A, APIP, POGLUT3, LOC728554, HOXB2, CYTH3, APCDD1, CEP85, LOXL3, BPNT2, ADIPOR2, NCOA7,
FGFR1OP2, COX7A1, CHAF1A, ASPN, BATF3, GNL2, AKIP1, LEPR, MFAP2, KIF4A, MRPL46, DUSP7, AP1S2, DTX3L, CLTA, ATP8B2, MCM5, DNAJB11, CTHRC1, ABCF2, ATP5MC3, N4BP2L2, CSGALNACT2, A2M, EIF4EBP1,
EPM2AIP1, EBAG9, ELK3, MT1E, PUM3, CHN1, NPM1, MTIF3, BACH1, CNN3, BTN3A3, GNG5, IFIH1, ICMT, ENSA, ANXA7, GSDMD, IFITM2, B3GALT6, ATP2B1, ATP8B1, GPSM2, TMEM131L, HNRNPDL, EXOSC3,
ABHD17A, CD55, ENOSF1, FAM76B, CDKN3, STEEP1, DICER1, ATP5F1A, BMP1, HMGCL, NDUFA6, CCNYL1, BAG2, ADSL, AKAP12, DERL1, MIR503HG, KRT10, GLTP, EME1, RIPOR3, GANC, LAP3, NAP1L5, RLIG1,
BSCL2, EIF2AK4, CKAP4, CEP55, HYI, BOLA3, NDUFS4, MRPS28, ACOT9, LSG1, GSTM1, DELE1, LOXL4, AFF1, IRX3, ISCU, ILF2, AIMP2, DNM1, CPQ, CIP2A, AK5, MICAL2, C11ORF48, MGST3,
ITSN1, ACKR3, MRPS12, HNRNPA2B1, MYL12A, MICB, NCOA3, FDX1, CTNNAL1, MPHOSPH6, CDCA7, NSL1, NFKB1, INTS11, CCNQ, ZNG1A, B2M, GPSM3, ANO10, NONO, CTSC, FBXL14, NLRC5, PHETA2, FLI1,
ETF1, CDC42EP2, HACD4, MRPL1, BRIP1, ETV5, DLEU2, BARD1, NT5C2, MSN, CDC123, LIMA1, H2BC12L, JUND, MED24, COX17, HLA-G, MCM4, GAR1, IL1R1, FBXO5, GGCX, DENND1B, NOP16, AKAP13,
MYCBP2, CISD2, GSTA4, C2CD5, LARP7, IFITM3, PABIR2, CUEDC1, KPNB1, LHFPL6, GPNMB, NDUFA5, AIFM1, COX8A, HTATSF1, MRPS7, KIF22, B3GAT3, COMMD4, CCDC88A, COPRS, EFEMP1, CRIPT, COMMD3, CARD10,
COPS9, GSTM2, DYNC1I2, ATP6V0B, CIRSR, CMSS1, LAMTOR5, NCAPD2, MCL1, DUSP14, MRE11, MYC

Gene list: vitamin c_homo sapiens_gpl570_gds3635
Study: GDS3635
Link: http://www.ncbi.nlm.nih.gov/geo/query/acc.cgi?acc=GDS3635
